# CPC012 HA1E 6H-BRD-K19624190-10.0

Organism: Homo sapiens
Source: Enrichr library LINCS L1000 Chem Pert
Set type: genes differentially expressed after treatment with a drug or compound
Resource: https://clue.io/

Up-regulated or higher (90):
- AAK1 (AP2 associated kinase 1)
- ABCA4 (ATP binding cassette subfamily A member 4)
- ADH5 (alcohol dehydrogenase 5 (class III), chi polypeptide)
- AGO2 (argonaute RISC catalytic component 2)
- APOE (apolipoprotein E)
- ARIH1 (ariadne RBR E3 ubiquitin protein ligase 1)
- ASAP2 (ArfGAP with SH3 domain, ankyrin repeat and PH domain 2)
- ASRGL1 (asparaginase and isoaspartyl peptidase 1)
- BTF3P11 (basic transcription factor 3 pseudogene 11)
- C5 (complement C5)
- CAPRIN1 (cell cycle associated protein 1)
- CARD10 (caspase recruitment domain family member 10)
- CCL25 (C-C motif chemokine ligand 25)
- CDH3 (cadherin 3)
- CDHR1 (cadherin related family member 1)
- CEP104 (centrosomal protein 104)
- CEP72 (centrosomal protein 72)
- CEP76 (centrosomal protein 76)
- CPNE3 (copine 3)
- CXCR4 (C-X-C motif chemokine receptor 4)
- DICER1 (dicer 1, ribonuclease III)
- DKFZP434A062 (uncharacterized LOC26102)
- DMWD (DM1 locus, WD repeat containing)
- DNMT1 (DNA methyltransferase 1)
- DTL (denticleless E3 ubiquitin protein ligase adapter)
- ECD (ecdysoneless cell cycle regulator)
- ENTREP3 (endosomal transmembrane epsin interactor 3)
- ERC2 (ELKS/RAB6-interacting/CAST family member 2)
- FPGS (folylpolyglutamate synthase)
- GNAT1 (G protein subunit alpha transducin 1)
- GRIK1 (glutamate ionotropic receptor kainate type subunit 1)
- HAVCR1 (hepatitis A virus cellular receptor 1)
- HTR2C (5-hydroxytryptamine receptor 2C)
- HTR3A (5-hydroxytryptamine receptor 3A)
- HUNK (hormonally up-regulated Neu-associated kinase)
- IGHM (immunoglobulin heavy constant mu)
- IL16 (interleukin 16)
- IPO9 (importin 9)
- ITGA2B (integrin subunit alpha 2b)
- KIF22 (kinesin family member 22)
- KIR2DS2 (killer cell immunoglobulin like receptor, two Ig domains and short cytoplasmic tail 2)
- MACO1 (macoilin 1)
- MAPRE3 (microtubule associated protein RP/EB family member 3)
- MARS1 (methionyl-tRNA synthetase 1)
- MEAK7 (MTOR associated protein MEAK7)
- MELK (maternal embryonic leucine zipper kinase)
- MLEC (malectin)
- MSX1 (msh homeobox 1)
- MTMR7 (myotubularin related protein 7)
- NPTN (neuroplastin)
- NR0B1 (nuclear receptor subfamily 0 group B member 1)
- NR0B2 (nuclear receptor subfamily 0 group B member 2)
- NRF1 (nuclear respiratory factor 1)
- NRIP3 (nuclear receptor interacting protein 3)
- NRXN3 (neurexin 3)
- PATJ (PATJ crumbs cell polarity complex component)
- PLSCR2 (phospholipid scramblase 2)
- PLXNA1 (plexin A1)
- PNLIPRP2 (pancreatic lipase related protein 2 (gene/pseudogene))
- PODXL (podocalyxin like)
- PPP1CA (protein phosphatase 1 catalytic subunit alpha)
- PPP1R14B (protein phosphatase 1 regulatory inhibitor subunit 14B)
- PSMB5 (proteasome 20S subunit beta 5)
- PTK2B (protein tyrosine kinase 2 beta)
- PTPN6 (protein tyrosine phosphatase non-receptor type 6)
- RFPL2 (ret finger protein like 2)
- RFX1 (regulatory factor X1)
- RIMS2 (regulating synaptic membrane exocytosis 2)
- RNASEH2A (ribonuclease H2 subunit A)
- SFRP1 (secreted frizzled related protein 1)
- SIGLEC8 (sialic acid binding Ig like lectin 8)
- SLC14A2 (solute carrier family 14 member 2)
- SLC22A1 (solute carrier family 22 member 1)
- SLC27A3 (solute carrier family 27 member 3)
- SLC29A1 (solute carrier family 29 member 1 (Augustine blood group))
- SLC30A10 (solute carrier family 30 member 10)
- SLC38A6 (solute carrier family 38 member 6)
- SOD2 (superoxide dismutase 2)
- SPICE1 (spindle and centriole associated protein 1)
- SPN (sialophorin)
- SPPL2B (signal peptide peptidase like 2B)
- SRC (SRC proto-oncogene, non-receptor tyrosine kinase)
- SRPK3 (SRSF protein kinase 3)
- SSTR3 (somatostatin receptor 3)
- TAPBPL (TAP binding protein like)
- TAX1BP1 (Tax1 binding protein 1)
- TM4SF1 (transmembrane 4 L six family member 1)
- WASHC3 (WASH complex subunit 3)
- ZNF821 (zinc finger protein 821)
- ZWINT (ZW10 interacting kinetochore protein)

Down-regulated or lower (58):
ACO2 ACSBG1 ADAM18 ADCY2 AKR1C1 ANKRA2 ARHGAP11A ARHGAP35 ARID5B ATF7IP BABAM2 BAG4 BTBD7 C11orf71 CACTIN CCDC59 CD3E CDC45 CDH4 CEBPB CHD7 CPNE6 CSPG4 CYB5R2 CYP2A7
CYP4B1 DDR1 DLK2 DYNLL1 ECHDC1 EIF2D ELK1 EYA2 FLAD1 FXR2 HLA-DRA HSP90AA1 LARP1 LYRM1 MAPKBP1 MYO1F NMT1 NR1H2 OR7C1 PPARG PRCP PRKCQ PSMD9 RALGDS RBM6
RSU1 SCARB1 SPR TERF2IP ZNF783 ZNF79 ZNHIT2 ZNHIT6
